Organism: Homo sapiens
Source: Harmonizome dataset Carcinogenome Chemical Perturbation Carcinogenicity Signatures
Set type: small molecule perturbation
Association: gene-small molecule perturbation associations by differential expression of gene following small molecule perturbation
Measurement: gene expression by L1000 assay

Increased expression (8):
TOMM34, ADGRE5, ABCC5, IGHMBP2, TPGS1, TBPL1, AHSA1, SPAG4

Decreased expression (13):
- CTNND1 (catenin delta 1)
- CCNB1 (cyclin B1)
- SLC25A46 (solute carrier family 25 member 46)
- TUBB6 (tubulin beta 6 class V)
- RPA3 (replication protein A3)
- NRIP1 (nuclear receptor interacting protein 1)
- HMGCR (3-hydroxy-3-methylglutaryl-CoA reductase)
- ERBB2 (erb-b2 receptor tyrosine kinase 2)
- ZMYM2 (zinc finger MYM-type containing 2)
- SPAG7 (sperm associated antigen 7)
- HMGCS1 (3-hydroxy-3-methylglutaryl-CoA synthase 1)
- MSMO1 (methylsterol monooxygenase 1)
- TNIP1 (TNFAIP3 interacting protein 1)

Gene set: CRCGN017_MCF10A.TP53.M_24H:M08
chlordane 33.27 um perturbation at 24 h in MCF10A.TP53.M (Carcinogenome)
